Organism: Homo sapiens
Source: Harmonizome dataset Tahoe Therapeutics Tahoe 100M Perturbation Atlas
Set type: drug perturbation
Association: gene-drug perturbation associations by differential expression of gene following drug perturbation
Measurement: gene expression by RNA-seq

Increased expression (100):
- UBC (ubiquitin C)
- NAMPT (nicotinamide phosphoribosyltransferase)
- PCBP2 (poly(rC) binding protein 2)
- CES1 (carboxylesterase 1)
- TOP1 (DNA topoisomerase I)
- TXNRD1 (thioredoxin reductase 1)
- MYH9 (myosin heavy chain 9)
- EEF2 (eukaryotic translation elongation factor 2)
- HSPA5 (heat shock protein family A (Hsp70) member 5)
- ADAM17 (ADAM metallopeptidase domain 17)
- RUNX1 (RUNX family transcription factor 1)
- ARRDC3 (arrestin domain containing 3)
- ZFC3H1 (zinc finger C3H1-type containing)
- UVRAG (UV radiation resistance associated)
- HOOK2 (hook microtubule tethering protein 2)
- RPS27A (ribosomal protein S27a)
- MCL1 (MCL1 apoptosis regulator, BCL2 family member)
- ELL2 (elongation factor for RNA polymerase II 2)
- JMJD1C (jumonji domain containing 1C)
- RBPJ (recombination signal binding protein for immunoglobulin kappa J region)
- FHIP1A (FHF complex subunit HOOK interacting protein 1A)
- DTNA (dystrobrevin alpha)
- PPFIA1 (PPFI scaffold protein A1)
- OGA (O-GlcNAcase)
- AGO2 (argonaute RISC catalytic component 2)
- PUM2 (pumilio RNA binding family member 2)
- GPAT3 (glycerol-3-phosphate acyltransferase 3)
- SPAG9 (sperm associated antigen 9)
- KDM3A (lysine demethylase 3A)
- HYOU1 (hypoxia up-regulated 1)
- UBA6 (ubiquitin like modifier activating enzyme 6)
- CAMTA1 (calmodulin binding transcription activator 1)
- KDM6A (lysine demethylase 6A)
- HELZ (helicase with zinc finger)
- CANX (calnexin)
- NPTN (neuroplastin)
- CYP24A1 (cytochrome P450 family 24 subfamily A member 1)
- USP9X (ubiquitin specific peptidase 9 X-linked)
- RTN4 (reticulon 4)
- ADAM9 (ADAM metallopeptidase domain 9)
- PDIA4 (protein disulfide isomerase family A member 4)
- RAP1B (RAP1B, member of RAS oncogene family)
- GSK3B (glycogen synthase kinase 3 beta)
- PPP6R3 (protein phosphatase 6 regulatory subunit 3)
- USP34 (ubiquitin specific peptidase 34)
- EEF1A1 (eukaryotic translation elongation factor 1 alpha 1)
- HNRNPU (heterogeneous nuclear ribonucleoprotein U)
- NGLY1 (N-glycanase 1)
- CTNNA1 (catenin alpha 1)
- GLS2 (glutaminase 2)
- RNMT (RNA guanine-7 methyltransferase)
- KANSL1 (KAT8 regulatory NSL complex subunit 1)
- SEMA4B (semaphorin 4B)
- RICTOR (RPTOR independent companion of MTOR complex 2)
- ZC3H11A (zinc finger CCCH-type containing 11A)
- BTAF1 (B-TFIID TATA-box binding protein associated factor 1)
- MKI67 (marker of proliferation Ki-67)
- YTHDC1 (YTH N6-methyladenosine RNA binding protein C1)
- PTGS2 (prostaglandin-endoperoxide synthase 2)
- SFPQ (splicing factor proline and glutamine rich)
- ANKRD11 (ankyrin repeat domain 11)
- DYNC1H1 (dynein cytoplasmic 1 heavy chain 1)
- GIGYF2 (GRB10 interacting GYF protein 2)
- NCKAP1 (NCK associated protein 1)
- SMG1 (SMG1 nonsense mediated mRNA decay associated PI3K related kinase)
- HUWE1 (HECT, UBA and WWE domain containing E3 ubiquitin protein ligase 1)
- ARGLU1 (arginine and glutamate rich 1)
- NUP58 (nucleoporin 58)
- ANKRD10 (ankyrin repeat domain 10)
- P4HA1 (prolyl 4-hydroxylase subunit alpha 1)
- NFAT5 (nuclear factor of activated T cells 5)
- MARK3 (microtubule affinity regulating kinase 3)
- KCMF1 (potassium channel modulatory factor 1)
- PRRC2C (proline rich coiled-coil 2C)
- RNF145 (ring finger protein 145)
- ARL8B (ARF like GTPase 8B)
- TENT2 (terminal nucleotidyltransferase 2)
- PDIA6 (protein disulfide isomerase family A member 6)
- VMP1 (vacuole membrane protein 1)
- OGT (O-linked N-acetylglucosamine (GlcNAc) transferase)
- ATP13A3 (ATPase 13A3)
- CNNM2 (cyclin and CBS domain divalent metal cation transport mediator 2)
- DDX6 (DEAD-box helicase 6)
- PABPC1 (poly(A) binding protein cytoplasmic 1)
- SRSF5 (serine and arginine rich splicing factor 5)
- ANKRD17 (ankyrin repeat domain 17)
- MPZL3 (myelin protein zero like 3)
- HAPSTR1 (HUWE1 associated protein modifying stress responses)
- PPTC7 (protein phosphatase targeting COQ7)
- SLC6A6 (solute carrier family 6 member 6)
- MYO5B (myosin VB)
- P4HB (prolyl 4-hydroxylase subunit beta)
- RABGEF1 (RAB guanine nucleotide exchange factor 1)
- MAP2K1 (mitogen-activated protein kinase kinase 1)
- SOD2 (superoxide dismutase 2)
- EIF4B (eukaryotic translation initiation factor 4B)
- ARID4B (AT-rich interaction domain 4B)
- ITGA2 (integrin subunit alpha 2)
- EP300 (EP300 lysine acetyltransferase)
- PER1 (period circadian regulator 1)

Decreased expression (100):
EGFR TMSB10 GAPDH CAV1 PTPRM THSD4 CD55 EGR1 ASPH ACTG1 MT2A LMO7 CEACAM5 CEACAM6 S100A10 PDE4D EFNA5 CXCL8 SEMA3C CST3 ANXA2 ERO1A IGFBP5 LDHA FTL
GPRC5A IGFBP3 PITPNC1 KRT18 HSP90AA1 RNF213 PHLDB2 OSMR TANC2 RPL35A ARIH1 KRT7 PATJ RPS6 LPP SLC25A37 SCEL FTH1 DSPP PTMA RPLP1 MAML3 AGAP1 HERC4 SLC38A2
CALM1 S100A11 AKR1C1 CAV2 S100P MYO1E CCND1 SLTM INTS6 RPL37A CUX1 AKAP12 IFI6 SHANK2 RPL34 NDRG1 LGALS12 PDLIM5 FNDC3B MYL12A EHBP1 ANKRD12 SRGAP1 TPM4 IMMP2L
NHS STC1 GCLC TMTC2 SERPINB1 ZSWIM6 RPS19 HLA-B RPL31 S100A6 SEC61G RPS8 YWHAB PRKCA PKM EIF4G3 AGR2 RPL11 GNAS RPS14 BRIP1 LAMA4 SUMF1 SLC38A1 GM2A

Gene list: Bisoprolol (hemifumarate)_NCI-H1573
Bisoprolol (hemifumarate) perturbation in NCI-H1573 cell line (Tahoe Therapeutics)
